# AC-93-OJ74_10uM

Organism: Homo sapiens
Source: Harmonizome dataset NIBR DRUG-seq U2OS MoA Box Gene Expression Profiles
Set type: drug perturbation
Association: gene-drug perturbation associations by differential expression of gene following drug perturbation
Measurement: gene expression by RNA-seq

Dose=10uM, Coumestrol, Estrogen Receptor (ER) alpha Ligands;Estrogen Receptor (ER) beta Ligands;AGE Inhibitors (Maillard's Reaction Inhibitors) targeting ESR1, ESR2 (Novartis, 5281707)

Increased expression (6):
MYL6, RPL32, UBE2C, PRRX2, RPLP2, RPS10-NUDT3

Link: https://pubchem.ncbi.nlm.nih.gov/compound/5281707
